Tofacitinib_NCI-H661
Homo sapiens, Harmonizome dataset Tahoe Therapeutics Tahoe 100M Perturbation Atlas

Tofacitinib perturbation in NCI-H661 cell line (Tahoe Therapeutics)

Set type: drug perturbation
Association: gene-drug perturbation associations by differential expression of gene following drug perturbation
Measurement: gene expression by RNA-seq

Increased expression (100):
- IMMP2L (inner mitochondrial membrane peptidase subunit 2)
- HDAC9 (histone deacetylase 9)
- NTM (neurotrimin)
- HSP90B1 (heat shock protein 90 beta family member 1)
- SAMD4A (sterile alpha motif domain containing 4A)
- ZEB2 (zinc finger E-box binding homeobox 2)
- CDH10 (cadherin 10)
- HNRNPC (heterogeneous nuclear ribonucleoprotein C)
- RERE (arginine-glutamic acid dipeptide repeats)
- ANKRD33B (ankyrin repeat domain 33B)
- TENM3 (teneurin transmembrane protein 3)
- FNDC3B (fibronectin type III domain containing 3B)
- SRP54 (signal recognition particle 54)
- RALGAPA1 (Ral GTPase activating protein catalytic subunit alpha 1)
- SEMA3A (semaphorin 3A)
- PLPP1 (phospholipid phosphatase 1)
- IGF2BP3 (insulin like growth factor 2 mRNA binding protein 3)
- MAML2 (mastermind like transcriptional coactivator 2)
- LRRC4C (leucine rich repeat containing 4C)
- ZNF292 (zinc finger protein 292)
- NEBL (nebulette)
- PGAP1 (post-GPI attachment to proteins inositol deacylase 1)
- UBR5 (ubiquitin protein ligase E3 component n-recognin 5)
- BTAF1 (B-TFIID TATA-box binding protein associated factor 1)
- PRKAG2 (protein kinase AMP-activated non-catalytic subunit gamma 2)
- TRIO (trio Rho guanine nucleotide exchange factor)
- PHF3 (PHD finger protein 3)
- MEIS2 (Meis homeobox 2)
- UACA (uveal autoantigen with coiled-coil domains and ankyrin repeats)
- RBM39 (RNA binding motif protein 39)
- SPIRE1 (spire type actin nucleation factor 1)
- USP25 (ubiquitin specific peptidase 25)
- ANKRD12 (ankyrin repeat domain 12)
- TSC22D2 (TSC22 domain family member 2)
- VAPA (VAMP associated protein A)
- MEF2A (myocyte enhancer factor 2A)
- ZCCHC7 (zinc finger CCHC-type containing 7)
- UTRN (utrophin)
- TRPS1 (transcriptional repressor GATA binding 1)
- MED13L (mediator complex subunit 13L)
- FOXG1 (forkhead box G1)
- GPHN (gephyrin)
- OGT (O-linked N-acetylglucosamine (GlcNAc) transferase)
- SCFD1 (sec1 family domain containing 1)
- BRWD1 (bromodomain and WD repeat domain containing 1)
- PARD3B (par-3 family cell polarity regulator beta)
- CPLANE1 (ciliogenesis and planar polarity effector complex subunit 1)
- CEP350 (centrosomal protein 350)
- BMPR1A (bone morphogenetic protein receptor type 1A)
- AKT3 (AKT serine/threonine kinase 3)
- GALNTL6 (polypeptide N-acetylgalactosaminyltransferase like 6)
- TAS2R14 (taste 2 receptor member 14)
- DST (dystonin)
- TOX (thymocyte selection associated high mobility group box)
- GOLGA4 (golgin A4)
- MEF2C (myocyte enhancer factor 2C)
- STRN3 (striatin 3)
- FLNB (filamin B)
- ARIH1 (ariadne RBR E3 ubiquitin protein ligase 1)
- JMJD1C (jumonji domain containing 1C)
- DYRK1A (dual specificity tyrosine phosphorylation regulated kinase 1A)
- SLC5A3 (solute carrier family 5 member 3)
- ROBO1 (roundabout guidance receptor 1)
- CDC14A (cell division cycle 14A)
- PIAS2 (protein inhibitor of activated STAT 2)
- PLEKHG1 (pleckstrin homology and RhoGEF domain containing G1)
- CHD7 (chromodomain helicase DNA binding protein 7)
- SIK3 (SIK family kinase 3)
- SHROOM3 (shroom family member 3)
- RCOR1 (REST corepressor 1)
- ACAP2 (ArfGAP with coiled-coil, ankyrin repeat and PH domains 2)
- PDE3A (phosphodiesterase 3A)
- ARID1B (AT-rich interaction domain 1B)
- KDM3A (lysine demethylase 3A)
- PRKD1 (protein kinase D1)
- BAZ1A (bromodomain adjacent to zinc finger domain 1A)
- SUCO (SUN domain containing ossification factor)
- NF1 (neurofibromin 1)
- ARB2A (ARB2 cotranscriptional regulator A)
- ORC4 (origin recognition complex subunit 4)
- INTS6 (integrator complex subunit 6)
- FOXP2 (forkhead box P2)
- KMT2C (lysine methyltransferase 2C)
- MBD5 (methyl-CpG binding domain protein 5)
- ATXN2 (ataxin 2)
- SMAD4 (SMAD family member 4)
- DIDO1 (death inducer-obliterator 1)
- TNRC6A (trinucleotide repeat containing adaptor 6A)
- HECTD4 (HECT domain E3 ubiquitin protein ligase 4)
- HEATR5A (HEAT repeat containing 5A)
- PRR16 (proline rich 16)
- FARS2 (phenylalanyl-tRNA synthetase 2, mitochondrial)
- RNF216 (ring finger protein 216)
- PTK2 (protein tyrosine kinase 2)
- KDM6A (lysine demethylase 6A)
- EZH2 (enhancer of zeste 2 polycomb repressive complex 2 subunit)
- PICALM (phosphatidylinositol binding clathrin assembly protein)
- TBC1D12 (TBC1 domain family member 12)
- PPP6R3 (protein phosphatase 6 regulatory subunit 3)
- UBE2H (ubiquitin conjugating enzyme E2 H)

Decreased expression (100):
- VIM (vimentin)
- TMSB10 (thymosin beta 10)
- GAPDH (glyceraldehyde-3-phosphate dehydrogenase)
- RPS6 (ribosomal protein S6)
- RPS16 (ribosomal protein S16)
- PCDH9 (protocadherin 9)
- ACTG1 (actin gamma 1)
- MDK (midkine)
- PTMA (prothymosin alpha)
- PABPC1 (poly(A) binding protein cytoplasmic 1)
- NUCKS1 (nuclear casein kinase and cyclin dependent kinase substrate 1)
- RPL35A (ribosomal protein L35a)
- CDH6 (cadherin 6)
- MKI67 (marker of proliferation Ki-67)
- TPT1 (tumor protein, translationally-controlled 1)
- RPS8 (ribosomal protein S8)
- PEG10 (paternally expressed 10)
- TOP2A (DNA topoisomerase II alpha)
- TMSB4X (thymosin beta 4 X-linked)
- RPL19 (ribosomal protein L19)
- RPL12 (ribosomal protein L12)
- CENPF (centromere protein F)
- COL1A2 (collagen type I alpha 2 chain)
- CTNNA3 (catenin alpha 3)
- ITGAV (integrin subunit alpha V)
- RPS19 (ribosomal protein S19)
- GPC3 (glypican 3)
- ASH1L (ASH1 like histone lysine methyltransferase)
- RPL11 (ribosomal protein L11)
- HMGB1 (high mobility group box 1)
- POTEF (POTE ankyrin domain family member F)
- HSPB1 (heat shock protein family B (small) member 1)
- PSMA7 (proteasome 20S subunit alpha 7)
- EMP1 (epithelial membrane protein 1)
- SERF2 (small EDRK-rich factor 2)
- MYL12B (myosin light chain 12B)
- HSPA5 (heat shock protein family A (Hsp70) member 5)
- CBX3 (chromobox 3)
- CENPE (centromere protein E)
- NAP1L1 (nucleosome assembly protein 1 like 1)
- RPLP1 (ribosomal protein lateral stalk subunit P1)
- S100A9 (S100 calcium binding protein A9)
- NACA (nascent polypeptide associated complex subunit alpha)
- BMPR2 (bone morphogenetic protein receptor type 2)
- APOE (apolipoprotein E)
- PFN1 (profilin 1)
- PPDPF (pancreatic progenitor cell differentiation and proliferation factor)
- RPL30 (ribosomal protein L30)
- RPS21 (ribosomal protein S21)
- WSB1 (WD repeat and SOCS box containing 1)
- RPL5 (ribosomal protein L5)
- COL11A1 (collagen type XI alpha 1 chain)
- RPLP0 (ribosomal protein lateral stalk subunit P0)
- EIF1 (eukaryotic translation initiation factor 1)
- RPS24 (ribosomal protein S24)
- DACH1 (dachshund family transcription factor 1)
- RPL31 (ribosomal protein L31)
- RPLP2 (ribosomal protein lateral stalk subunit P2)
- ENO1 (enolase 1)
- FTL (ferritin light chain)
- CELF1 (CUGBP Elav-like family member 1)
- MRPS30 (mitochondrial ribosomal protein S30)
- FBL (fibrillarin rRNA 2'-O-methyltransferase)
- KCTD16 (potassium channel tetramerization domain containing 16)
- PA2G4 (proliferation-associated 2G4)
- EEF2 (eukaryotic translation elongation factor 2)
- ASPM (assembly factor for spindle microtubules)
- HSPD1 (heat shock protein family D (Hsp60) member 1)
- RPL23 (ribosomal protein L23)
- SPAG9 (sperm associated antigen 9)
- RPL7 (ribosomal protein L7)
- ATP5F1B (ATP synthase F1 subunit beta)
- KPNB1 (karyopherin subunit beta 1)
- YES1 (YES proto-oncogene 1, Src family tyrosine kinase)
- S100A10 (S100 calcium binding protein A10)
- NIPBL (NIPBL cohesin loading factor)
- COL3A1 (collagen type III alpha 1 chain)
- SPTSSA (serine palmitoyltransferase small subunit A)
- RPL34 (ribosomal protein L34)
- SAMD4B (sterile alpha motif domain containing 4B)
- STMN1 (stathmin 1)
- PTGES3 (prostaglandin E synthase 3)
- RTN4 (reticulon 4)
- ERBB4 (erb-b2 receptor tyrosine kinase 4)
- DEK (DEK proto-oncogene)
- MARCKS (myristoylated alanine rich protein kinase C substrate)
- PCLO (piccolo presynaptic cytomatrix protein)
- ADGRL2 (adhesion G protein-coupled receptor L2)
- RPS5 (ribosomal protein S5)
- ARHGAP15 (Rho GTPase activating protein 15)
- ARL6IP5 (ARF like GTPase 6 interacting protein 5)
- RPL36A (ribosomal protein L36a)
- GNAS (GNAS complex locus)
- RPL38 (ribosomal protein L38)
- GNB1 (G protein subunit beta 1)
- KHDRBS1 (KH RNA binding domain containing, signal transduction associated 1)
- FST (follistatin)
- RPS14 (ribosomal protein S14)
- RPS27A (ribosomal protein S27a)
- MAP3K2 (mitogen-activated protein kinase kinase kinase 2)
